Organism: Homo sapiens
Source: Enrichr library LINCS L1000 Chem Pert
Set type: genes differentially expressed after treatment with a drug or compound
Resource: https://clue.io/

Up-regulated or higher (41):
- IDS (iduronate 2-sulfatase)
- TCTA (T cell leukemia translocation altered)
- VAT1 (vesicle amine transport 1)
- CIRBP (cold inducible RNA binding protein)
- ARHGAP29 (Rho GTPase activating protein 29)
- CST6 (cystatin E/M)
- PLAAT3 (phospholipase A and acyltransferase 3)
- SLC4A4 (solute carrier family 4 member 4)
- AMOTL2 (angiomotin like 2)
- ALDH2 (aldehyde dehydrogenase 2 family member)
- ALDH3B2 (aldehyde dehydrogenase 3 family member B2)
- APOD (apolipoprotein D)
- CITED2 (Cbp/p300 interacting transactivator with ED-rich tail 2)
- ANXA6 (annexin A6)
- MEIS1 (Meis homeobox 1)
- KRT23 (keratin 23)
- ANK3 (ankyrin 3)
- CCNG2 (cyclin G2)
- CCDC92 (coiled-coil domain containing 92)
- STC2 (stanniocalcin 2)
- VAMP1 (vesicle associated membrane protein 1)
- SCGB2A1 (secretoglobin family 2A member 1)
- DAAM1 (dishevelled associated activator of morphogenesis 1)
- ADGRG2 (adhesion G protein-coupled receptor G2)
- CRISP3 (cysteine rich secretory protein 3)
- CD99 (CD99 molecule (Xg blood group))
- AZGP1 (alpha-2-glycoprotein 1, zinc-binding)
- SORBS2 (sorbin and SH3 domain containing 2)
- HSD17B11 (hydroxysteroid 17-beta dehydrogenase 11)
- VAV3 (vav guanine nucleotide exchange factor 3)
- SPRED2 (sprouty related EVH1 domain containing 2)
- CEBPA (CCAAT enhancer binding protein alpha)
- SRSF6 (serine and arginine rich splicing factor 6)
- SLC38A2 (solute carrier family 38 member 2)
- DUSP6 (dual specificity phosphatase 6)
- MAPKAPK3 (MAPK activated protein kinase 3)
- MXRA7 (matrix remodeling associated 7)
- TGFBR2 (transforming growth factor beta receptor 2)
- TIPARP (TCDD inducible poly(ADP-ribose) polymerase)
- SPRY1 (sprouty RTK signaling antagonist 1)
- SEL1L3 (SEL1L family member 3)

Down-regulated or lower (34):
- RFC2 (replication factor C subunit 2)
- CCNB1 (cyclin B1)
- AOC1 (amine oxidase copper containing 1)
- NTRK2 (neurotrophic receptor tyrosine kinase 2)
- HBEGF (heparin binding EGF like growth factor)
- PPIC (peptidylprolyl isomerase C)
- PDCD10 (programmed cell death 10)
- MYCBP (MYC binding protein)
- ATP1B1 (ATPase Na+/K+ transporting subunit beta 1)
- TM4SF1 (transmembrane 4 L six family member 1)
- NTS (neurotensin)
- IL13RA2 (interleukin 13 receptor subunit alpha 2)
- HLA-DPA1 (major histocompatibility complex, class II, DP alpha 1)
- LXN (latexin)
- LCP1 (lymphocyte cytosolic protein 1)
- CD74 (CD74 molecule)
- ACP5 (acid phosphatase 5, tartrate resistant)
- PLTP (phospholipid transfer protein)
- CD24 (CD24 molecule)
- ZNF274 (zinc finger protein 274)
- GINS2 (GINS complex subunit 2)
- PCSK1 (proprotein convertase subtilisin/kexin type 1)
- BMP2 (bone morphogenetic protein 2)
- IGF1 (insulin like growth factor 1)
- PLA2G2A (phospholipase A2 group IIA)
- IGKC (immunoglobulin kappa constant)
- RAD51C (RAD51 paralog C)
- SFRP1 (secreted frizzled related protein 1)
- EIF5B (eukaryotic translation initiation factor 5B)
- TRIP13 (thyroid hormone receptor interactor 13)
- HLA-DRB1 (major histocompatibility complex, class II, DR beta 1)
- SLCO4A1 (solute carrier organic anion transporter family member 4A1)
- IGL (immunoglobulin lambda locus)
- UBE3C (ubiquitin protein ligase E3C)

Set: LJP007 HCC515 24H-KIN001-244-10
